Organism: Mus musculus
Source: Enrichr library RNAseq Automatic GEO Signatures Mouse
Set type: genes differentially expressed between conditions of a GEO RNA-seq study

Up-regulated or higher (250):
Lmbr1l, Pdlim2, Acaa1a, Gimap9, Crybg2, Ano9, Tnfsf10, Spata2, Cdx2, Prr15l, Fa2h, Kdm2a, Lrfn3, Clrn3, Thra, Med17, Smim15, Kif21b, Pheta1, Rimbp3, Phospho2, Alas1, Vps37b, Cblc, Mlkl,
GM20721, Ing1, Itpka, Psenen, Itpkc, Myo15b, Slc67a2, Tns4, Efnb1, Plekha8, Tmem82, Dhrs11, Rtca, Ak2, Irf8, Rab20, Neurl3, Batf2, Tmem139, 2810459M11Rik, Cyp2w1, Lzic, Daglb, Cideb, Dnaja1,
Pde12, Tef, Minpp1, Nrarp, Plekhf2, Gltp, Dgkq, B4galt1, GM42742, Fhip1b, Unc119b, Slc39a14, Slc39a9, Dbp, Ythdf2, Nectin2, Ifngr2, Sh2b1, Smim3, Lysmd1, Sgk1, Ticam1, Gimap4, Btnl6, Bid,
Sdcbp2, Il12rb1, Cebpg, Tes, Zdhhc7, Fibp, Shpk, Pitpnm1, Fitm2, Osbpl11, Epb41l3, Sesn2, Gadd45a, Traf4, Rap2c, Rnf113a1, Cdc42se1, Nags, Gna11, Lrrc42, Amdhd2, Mat2a, Tcim, Stard5, Sec23a,
Naip1, Dll1, Mtmr11, Myo1a, Cptp, Ifi35, Btnl5-ps, Degs2, Cdc42ep2, Ube2q1, Arid3a, Sectm1b, Mrps31, Msl1, Kctd2, AA986860, Gm10291, Ccdc116, Bcl3, Pnkp, Trim31, Map3k11, Nostrin, Snrk, Aamdc,
Emc9, Hes2, Urgcp, Cnih4, Zfp53, Ighv1-58, Rpia, Them4, Clp1, Panx1, Usf1, Klhdc3, Tbc1d13, Epha1, 9130008F23Rik, Rara, Ppp1r15b, Trim15, Igkv5-48, Rdh1, Tusc2, Gmfb, Hdhd3, Camta2, Lgals8,
Sgk2, Lmnb2, Rras2, Plekhg6, Fbxo25, Chmp4c, Slc25a44, Crb3, Lpin2, Scamp5, Slc26a2, Dolpp1, Sult1b1, Pgpep1, Zfp217, Ovol1, Sowahb, Nherf1, Psmb10, Uck1, Chuk, Nherf4, Chmp1b, Anxa7, Gpr55,
Sack1h, Dtx3l, Swt1, Btnl7-ps, Anks4b, Atp6v0a2, Pdk2, Helz2, Tnfaip1, Tmem102, Prpsap1, Usp2, Aprt, Hyal2, Ppfia3, Rab4a, Kcnk5, Spint1, GM28048, Chmp6, Lrp4, Slc30a1, Pcgf3, Crlf3, Inmt,
Jak2, H2-T13, Rnf114, Septin1, Cdc25a, Ammecr1l, Gtpbp2, Fam98c, Ptprh, Tmem238l, Ush1c, Ubap1, Erlin1, Adra2a, Stx3, Tmem45b, Plekhm1, Rhbdf1, Klc4, Tjp3, Trim40, Tcf7, D5Ertd579e, Arhgap27, Ngef,
Ppcs, Ctss, G3bp2, Mov10, Mief1, Slc25a22, Eif1a, Parp9, Esrra, Mtmr4, Fam78a, Inpp5j, Bak1, Plin2, Zbtb7b, Slc16a5, Trim25, Dynlt1-ps1, Ptpn22, Btnl4, Cda, Slc12a7, Akr1c14, Tle3, Dtx1

Down-regulated or lower (250):
Aacs, Abcc1, Abhd17b, Acly, Acsl4, Adam15, Adam19, Adamts17, Adgrl2, Agr2, Akap19, Alg1, Angpt4, Arfgef3, Arg1, Arhgap24, Arl14ep, Armh4, Arrdc3, Asns, B3gnt9, Bet1, Bglap3, Boc, Cad,
Calr, Casd1, Catspere2, Ccdc149, Ccl9, Cd177, Cd24a, Cd83, Cdk5rap2, Celsr1, Cep126, Cep131, Cep63, Chpf, Chsy3, Cited4, Clptm1l, Copz2, Cpa2, Creb3l1, Creb3l4, Crlf1, Cxcr4, Cyp2c69, Cyp2f2,
Ddost, Ddx54, Dnai4, Dnajc1, Dusp18, Ehd4, Eif5a2, Entpd4, Ergic1, Erln, Fam107b, Fam13a, Fam174b, Fam3d, Fbxl17, Fdft1, Ffar2, Fkbp11, Fktn, Fndc3b, Fndc5, Focad, Fut1, Fut8, Fzd6,
Gaa, Galntl6, Gcg, Gcn1, Gga2, Ggcx, Gm42857, Gm43191, Gna12, Gna14, Gnat2, Golph3l, Golt1b, Gorasp2, Gpcpd1, Gpr180, Grk5, Grpr, H13, H2ac18, H2bc21, Hapln4, Hdlbp, Herpud1, Hmgcr,
Hmgcs1, Hspa5, Hspg2, Dap, Ibtk, Ica1, Ift80, Igkv3-2, Il1rn, Insig1, Ints7, Ipo9, Iqank1, Irak3, Kansl1l, Kcnh3, Kcnk6, Kcnma1, Klf7, Klhdc8a, Krt87, Lca5, Ldlr, Lgals12, Lmf2,
Lpin1, Lrrc66, Lss, Macc1, Maged1, Map3k8, Mastl, Mdc1, Mettl1, Mia3, Miso1, Mitf, Mlh3, Mpp7, Mrgpre, Mrpl23, Muc2, Mup-ps23, Naglu, Nbas, Ncapg2, Nectin1, Nfil3, Nlrp10, Npas2,
Nphp4, Nucb2, Nupr1, P4ha1, Pabpc4, Pcdhgb6, Pcdhgc3, Pcyox1l, Pdia3, Pdia6, Pdzrn3, Pigb, Pimreg, Pitrm1, Pla2g4a, Plek, Plk1, Plk2, Plod1, Ccn3, Pof1b, Rbp4, Ppp1r3b, Prkcsh, Prrc1,
Ptger4, Ptp4a3, Qsox1, Rab27b, Recql, Rgl3, Rnf39, Rps12, Samd12, Scarb1, Scmh1, Scyl1, Sec24d, Sec61a1, Selenof, Selenok, Sgms1, Shf, Sil1, Slc1a4, Slc29a3, Slc35a1, Slc39a11, Slc7a11, Smim33,
Snd1, Spcs3, Ssr3, St6gal1, Stc2, Stk38l, Stk39, Sybu, Sytl4, Taf4b, Tbccd1, Tc2n, Thada, Thbd, Thbs1, Tle6, Tma16, Tmed3, Tmed9, Tmem135, Tmem63a, Tmf1, Tmsb10, Tmx4, Tnfaip8,
Tnfrsf23, Tox, Tpd52l1, Traf1, Trim24, Trim72, Tspan13, Tspan6, Ttc39a, Ttll6, Tubgcp2, Txndc5, Uggt1, Uso1, Vangl1, Vcan, Vip, Vkorc1, Wdr90, Wfdc18, Wtip, Ybx3, Ypel2, Zfp367, Sp2

Gene list: Absolute Gut Varies Predicts GSE104871 2
Study: GSE104871
